CPC006 SW620 6H-fti-276 trifluoroacetate-10.0
Homo sapiens, Enrichr library LINCS L1000 Chem Pert

Set type: genes differentially expressed after treatment with a drug or compound
Resource: https://clue.io/

Up-regulated or higher (37):
- ARID4B (AT-rich interaction domain 4B)
- ATP6V0A1 (ATPase H+ transporting V0 subunit a1)
- CALD1 (caldesmon 1)
- CCNC (cyclin C)
- CEND1 (cell cycle exit and neuronal differentiation 1)
- CHML (CHM like Rab escort protein)
- CIRBP (cold inducible RNA binding protein)
- COPZ1 (coat protein complex I subunit zeta 1)
- CSK (C-terminal Src kinase)
- DENND3 (DENN domain containing 3)
- DNTTIP2 (deoxynucleotidyltransferase terminal interacting protein 2)
- DUSP3 (dual specificity phosphatase 3)
- EPB41L1 (erythrocyte membrane protein band 4.1 like 1)
- FERMT2 (FERM domain containing kindlin 2)
- GABBR2 (gamma-aminobutyric acid type B receptor subunit 2)
- HSPG2 (heparan sulfate proteoglycan 2)
- HUS1 (HUS1 checkpoint clamp component)
- IFT122 (intraflagellar transport 122)
- IGF1R (insulin like growth factor 1 receptor)
- IQGAP1 (IQ motif containing GTPase activating protein 1)
- LHCGR (luteinizing hormone/choriogonadotropin receptor)
- MRPS16 (mitochondrial ribosomal protein S16)
- NCK1 (NCK adaptor protein 1)
- PDGFRA (platelet derived growth factor receptor alpha)
- PIN1 (peptidylprolyl cis/trans isomerase, NIMA-interacting 1)
- PLCE1 (phospholipase C epsilon 1)
- PTMA (prothymosin alpha)
- PTN (pleiotrophin)
- RAI14 (retinoic acid induced 14)
- REEP5 (receptor accessory protein 5)
- SEC63 (SEC63 protein translocation regulator)
- STMN1 (stathmin 1)
- TCEAL4 (transcription elongation factor A like 4)
- TICAM1 (TIR domain containing adaptor molecule 1)
- UBR7 (ubiquitin protein ligase E3 component n-recognin 7)
- XK (X-linked Kx blood group antigen, Kell and VPS13A binding protein)
- ZNF329 (zinc finger protein 329)

Down-regulated or lower (31):
ABCC6, ABCC8, ACTL7A, ADCK2, ADCY2, ADRB3, ANKRA2, ARMC9, BIRC3, CASP1, CDK16, CHRNB1, DLK2, EIF5B, EPS8, ERG, GM2A, GRN, HCG4B, HRH3, ITGB3, KCNK5, MTMR1, NPBWR2, NR2F6,
PMP22, PNLIPRP2, RARB, SHB, ST3GAL6, ZNF512B
